Gene list: GSE217115 2 V 0 ALECTINIB MOUSE
Species: Mus musculus
Database: Enrichr library RummaGEO DrugPerturbations 2025
Study: GSE217115
Set type: genes differentially expressed after treatment with a drug or compound
Resource: https://rummageo.com/

Up-regulated or higher (1457):
Apmap, Ferry3, Rnf122, Vcl, Tmem130, Stambp, Nedd4l, Dennd5b, Ptgs2, Papolb, Slc39a3, Rhou, Fstl1, Arhgef18, Obsl1, Pcyt1a, Nme5, Exoc3l, Pik3c2a, Arid4b, Mecom, Fam174a, Lipa, Gjb3, Nfu1,
Fzd8, Col2a1, Tmcc1, Cysltr1, Psca, Acaa1a, Ntn4, Ets1, Calcoco1, Rel, Pkp2, Hlf, C1qtnf1, Otx1, Pdgfb, Tmem59l, Tom1, Rpgrip1l, Adck2, Zfp672, Cacna1d, Tssk2, Cavin2, Sh3bp5l, Fzr1,
Tpm2, Nmnat3, H2ac25, Faxc, Akap9, Atxn7l3b, Rnd3, Chd3, Bcl11b, Ipo13, Zyx, Pmp22, Prrt3, Thsd7a, Itgb5, Scx, Fbxo8, Ctnnd2, Atp6v0e, Stx11, Rras2, Tbc1d9, Gfra2, Synpo, Tnik,
Vps52, Smoc2, Crebl2, Hey2, Gpc4, Ptchd4, Cgref1, Lgals8, Arhgap23, Ptprk, Oprl1, Ppfibp1, Dnajb2, Apbb1, Prr7, Foxn3, Fez2, Ttc23l, Mknk2, Cdh12, Plekha1, Col4a5, Dtx3l, Fndc7, Phf20,
Slc12a7, Hpgd, Smg1, Scara3, Nfib, Fam229b, Nacc2, Mgst1, Decr1, Rbfox2, Wdpcp, Plxna1, Camk1d, Actn1, Selenom, Akap12, Col12a1, Trim21, Dync1li2, Abcd1, Zfp518b, Palld, Tspyl4, Plk2, Chpt1,
Pef1, Sipa1l1, Cacul1, Atoh8, Rab8b, Rusc1, Copz2, Pkn1, Ap5z1, Ski, Kif1b, Ppargc1a, Tmem167b, Vegfd, Pea15a, Acot13, Galnt9, Zhx2, Zfp827, Scrn1, Smpdl3b, Parm1, Erbin, Zfp316, Lamp1,
Adamts5, Adamts1, Snrk, Kansl1l, Trpm8, Tmeff2, Tbc1d19, Amer1, Ctdsp2, Rgs4, P4ha3, Ripor2, Nos2, Setbp1, Bmper, Mme, Orm1, Tbl1xr1, Lama2, Ugp2, Il17rc, Foxg1, Poglut3, Tnfrsf11b, Clmn, Usp22,
Etv3, Pbxip1, Nedd4, Lrp2, Dio3, Papolg, Kif5a, Ch25h, Pacs2, KIAA1143, Rep15, St3gal5, Klhl24, Gdap2, Mtus1, Septin11, Trim36, Crct1, Mtcl2, Arhgap28, Dusp14, Lipt1, Gm2a, Vcan, Npy1r,
Sgk3, Adcyap1, Ppef1, Wnt16, Atg9a, Lpar4, Tsc22d1, Llgl2, Prrx1, Irgq, Cstf2t, Pkia, Cd2ap, Ulk2, Dok6, Phc3, Igfbp7, Fam124a, Hyal3, Fnbp1l, Notum, Cln6, Ogn, Myh9, Angptl8,
Pde8a, Mlycd, Fam168a, Cacnb3, Wdr44, Epdr1, Slc35f5, Tgfbr2, Arhgef10l, Ifngr1, Sema3c, Clxn, Csrp1, Il6st, Narf, Hykk, Gzmm, Sh3tc2, Ikzf2, Pip5k1a, Nipa1, Rho, Slc25a16, Clec3b, Sned1,
Adrb2, Flnb, Fmn1, Tmem45a, Parp9, Asb10, Lactb, Kctd6, Pcmtd2, Samd14, Them6, Ephb3, Cyld, Cfap300, Fam110b, Nfkb1, Ift70b, Parp3, Vps8, Qsox1, Ppm1e, Pbx1, Cdc37l1, Col1a2, Stard13,
Tjap1, Vgll3, Fzd5, Hook3, Sgk1, Lamb3, Lgalsl, Ccn5, Ackr2, Tmem67, Ptger4, Zfhx4, Sytl2, Tbc1d9b, Edn1, Pias1, Mxd4, Sike1, Serinc5, Rab30, Zhx3, Maoa, Birc2, Crispld1, Rnf181,
Ablim3, Marveld1, Shroom1, Cep68, Tmem220, Cd24a, Rsph4a, Hecw1, Magi3, Tmtc4, Arvcf, Klhdc8b, Tmem43, Rcan2, Col11a1, Timp2, Ticam1, Gls2, Baalc, Rabgef1, Mfn2, Ubxn4, Shpk, Eng, Fam161b,
St8sia4, Igf2, Msrb3, Ctsa, Vps35l, Cacna1a, Ifi35, Cast, Rab3gap2, Smarcd3, Pde4d, Htra1, Lgals3, Pex6, Mmp14, Os9, Dnpep, Amotl2, Pnpla7, Shox2, Pdzd4, Ext1, Bdh2, Inhba, Vim,
Galr2, Kif9, Mkrn1, Acad9, Inpp5k, Casd1, Iqsec1, Gpr87, Tmem38a, Tex264, Srgap1, Cdhr3, Zfp90, Dact2, Cyth1, Depdc7, Thsd1, Bpnt2, Dync1i2, Fgd4, Rassf2, Tsga10, Scnn1a, Sumf1, Eif5a2,
Cul7, Lurap1l, Cnn1, Syt11, Ahnak, Prtg, Bcl9l, Kat2b, Zbtb47, Xpnpep2, Fkbp9, Unc13b, Erbb2, Itgb6, Clic4, ZNF362, Sgpp1, Rbak, Ppp1r12b, Plekhg4, Tcp11l1, Fst, Tcf25, Mmp15, Galnt10,
Aldh6a1, Atg14, Cnn2, Cys1, Vsir, Gyg1, Xkr4, Optn, Abcc5, Arhgap24, Tapbp, Klhl22, Sema3a, Sspn, Unc5c, Pyroxd2, Eef2k, Msln, Klc4, Mvp, Nagk, Klhl18, Marchf5, Samd9l, Rnf19a,
Dnajb6, Pla1a, Zbtb8a, Sltm, Map7d1, Bfar, Znfx1, Fto, Marchf2, Atp6v0d1, Slc51b, Elmo1, Satb1, Rasgef1b, Zc3h12a, F8, Plxnb3, Rgs10, Fbxo17, Gxylt2, Gdf9, Nipsnap2, Frs2, Atn1, Mgat1,
Synm, Zswim8, Lfng, Wdr11, Prcp, Twf2, Nub1, Slc29a3, Gdf5, Frmd6, Me1, Il7, Crocc2, Wdr45, Phlda3, Mdfic2, Igsf10, Sgcb, Col6a2, Tcta, Cdc42ep2, Dnmt3a, Plscr2, Mrgpre, Gadd45b,
Arsj, Dusp8, Oxr1, Lonp2, S100a16, Timp3, Itgb8, Dtna, Tmod3, Fyco1, Ca13, Hectd3, Map1lc3b, Tgfb2, Mfsd1, Cilp2, Cltb, Col5a1, Hp, Cavin4, Tmc6, Cdsn, Cux1, Gask1a, Zfp36l1,
Iqank1, Fgfr2, Enox2, Gnb4, Wwp2, Arl6ip5, Tspyl1, Npepps, Bdnf, Klhl28, Col11a2, Bcar1, Nek9, Sync, Ston1, Dnajb9, D5Ertd579e, Kirrel3, Gpr39, Naaladl2, Invs, Lamc1, Chst3, Tmem123, Pja2,
Rhobtb1, Zscan20, Adamts15, Gtf2i, Neu3, Piezo1, Ikbkg, Gulp1, Rapsn, Agtrap, Cerkl, Fam161a, ZNF282, Clip2, Lysmd4, Uhrf2, Impact, Tram2, Ssc5d, Zfp579, Tpm1, Tmem150a, Prss23, Plpp6, Kdm5a,
Stim1, Golim4, Setd1b, Fbxl3, Id3, Vps33a, Ccdc80, Akap8l, Tmub2, Zmiz1, Abhd14b, Slc24a3, Lmna, Ccl20, Slc6a8, Ephx2, Trim7, Cdh2, Fkbp15, Grb14, Clu, Wbp1l, Psap, Wnt11, ZNF3,
Luzp1, Ephb6, Gabre, Kctd1, Lypd1, Itpripl2, Chst12, Slc31a2, Pik3ip1, Slc7a7, Myorg, Kifap3, Tacc2, Kctd10, Trip6, Tapbpl, Nek3, Mfsd11, Pon3, Serinc1, WASHC2C, Tceal9, Zbtb10, Fads3, Slc4a2,
Snx16, Grm4, Galnt5, Alpk1, Angptl4, Zg16, Ccdc102a, Klhl21, Sema3e, Arhgef6, Rab11fip2, Nrp1, Csmd3, Aopep, Ncf2, Crygs, Hspb2, Osbpl5, Vwa8, Fam135b, Esrp2, Smpd3, Grk5, Fam171a2, Zfp14,
Add1, Myo9b, Inhbb, Marcks, P3h3, Farp2, Gnaq, Sdc3, Farp1, Pgam2, Akap6, Pdk4, Ankrd12, Cep295nl, Lrrc4c, Yjefn3, Ccn4, Atxn7l1, Vsig10, Cnn3, Themis, Vps41, Kcne2, Slc6a6, Myl10,
Lrrc73, Supt5, Rflnb, Pparg, Epn3, Rora, Kmt2c, Colq, Grin3b, Nisch, Spart, Tent5a, Lims2, Gtsf1, Parp14, Igf1, Cnppd1, Krt7, Rbl2, Glul, Wdtc1, Angpt4, Mras, Gjb4, Aff1,
Ficd, F7, Rubcn, Smpdl3a, Cdh17, Fscn1, Snx7, Lats2, Golga1, Slc14a2, Nwd2, Naaa, Prkci, Lrrn4cl, Pnpla2, Parva, Mfsd8, Flnc, Uqcc1, Phldb1, Resf1, Abcd3, Syngap1, Mab21l4, Cd99l2,
Pcbp4, Gpr174, Dpp7, Terf2ip, Acad11, Atl3, Mpg, Ldlrad4, Celf2, Jup, Zfp46, Trdn, Kctd7, Usp19, Tns2, Fam114a2, Cdkl1, Lrrc39, App, Rassf9, Stat5a, Numa1, Map3k20, Nuak1, Dpm1,
Vps37c, Irak3, Wsb1, Klhl30, Eya4, Pdgfc, Herc3, Lrguk, Mmp11, Rps6kb2, Lynx1, Lancl3, Htr1d, Kcnu1, Pkhd1, Mcub, Cdk18, Myl9, Man2b1, Exph5, Cfap99, Mapre3, Inka1, Irak1bp1, Chp1,
Spata20, Hgf, Fkbp10, Spsb2, Creb3l1, Glipr1, Lzts2, Tap2, Ptprd, Trim16, Pex13, Srpk3, Eya1, Tmod2, Aplp2, Hsdl2, Phka2, Astn2, Loxl4, Slc4a3, Cyb5a, Mcc, Tex26, Snx18, Samd3,
Galnt13, Enah, Grk4, Inpp5j, Jak1, Misp, Sybu, Vamp8, Gabra3, Sptlc3, Ptms, Nr4a2, Perm1, Islr, Wdr81, Gria3, Stat1, Hapstr1, Gpc1, Pdk2, Comt, Ttll6, Coro6, Epb41l2, Slc25a20,
Enho, Pdzd7, Mid2, Vamp5, Zkscan5, Rsu1, Cpt1a, Adgrg6, Dtx4, Hip1, Snx10, Alx1, Arhgap4, Zbtb24, Foxp1, Pfkfb2, Apob, Dspp, Sema3f, Gpat3, Dffa, Marchf3, Hsf4, Mmp24, Brpf3,
Sla, Tef, Pax8, Il1rl1, Snta1, Slc2a13, Sod3, Heca, Shisa4, Plbd2, Tmprss2, Entpd2, Nell2, Foxq1, Rims2, Scn3a, Ccl5, Aamdc, Gde1, Tubb2a, Hnf1b, Ccl2, Slc44a2, Lin28b, Rassf7,
Zfp318, Nfkbia, Lhfpl1, Pou6f1, Tax1bp3, Il15, Baz2b, Cirsr, Pmepa1, Usp49, Slc35a5, Thbs1, Bcl7a, Plaat3, Fzd6, Smpd1, Anapc2, Tmie, Ttc33, Pik3cb, Emilin1, Tbc1d25, Bmp4, Cald1, Srl,
Smim8, Fosl2, Trim59, Col9a3, Ube2r2, Gpld1, Sirt2, Dennd2b, Chfr, Greb1l, Cln5, Lmo7, Clstn1, Cpne2, P2rx5, Snap47, Nrep, Slc6a7, Tmem231, Ulk1, Plscr4, Rgp1, Dock11, Spta1, Ctns,
Crlf1, Brinp3, Xcr1, Rnf43, Gse1, Rb1cc1, Ids, Dusp13a, Slc9a6, Dynlt3, Glt8d1, Osbpl3, Sertad4, Syn2, Ndrg3, Rufy2, Sh3bp4, Rigi, Habp4, Rasgrp3, Mfge8, Lrrc15, Eps8l2, Myo7a, Cyp4b1,
Radil, Ctps1, Fhl1, Vps26b, Mustn1, Fam107b, Cryab, Cdc42ep3, Kalrn, Cep126, Plin4, Mcam, Tmem64, Cldn12, Cpne8, Apol6, Wnt9a, Igsf11, Gadd45g, Gp1ba, Abi3, Tdrp, Lypd6b, Sphk1, Eda,
Hfe, Adamts6, Rasl12, Hbp1, Prkce, Epha7, Tmem140, Dctn1, Creb3, Calhm5, Filip1l, Trim56, Herc6, Cdh3, Sema3d, Tbccd1, Magee1, Tulp4, Lgr4, Dmd, Arrb1, Atrn, Sparc, Mfap5, Atp11a,
Mycl, Sec16b, H6pd, Cngb1, Lims1, Uchl1, Erlin2, Dlk2, Tmem126b, Krit1, Wnt10b, Wnk4, Slc6a4, Fam219a, Ntn1, Papss2, Tg, Cped1, Ripk2, Atp2c1, Neurl1a, Tsku, Slc38a4, Tspan5, Kcna4,
Sim1, Cdk14, Synrg, Lctl, Irs2, Ndnf, Plpp1, Plcb4, Cpa6, Tgfb3, Taf7, Cacna2d1, Sohlh2, Pik3r1, Top2b, Bmf, Hacd4, Hip1r, Ric1, Ide, Tigd5, Gpnmb, Crybg1, Fzd2, Hipk3,
Tnrc18, Pkp1, Wnt2, Trim2, Samhd1, Dpp4, Chmp4c, Smad6, Krt14, Nedd9, Dusp10, Srrm2, Dstyk, Trabd2b, Slc44a3, Dixdc1, Fat4, Cyp1b1, Maco1, Rbm12b1, C1rl, Megf9, Casz1, Bex3, Cav1,
Plin2, B4galt1, Pld2, Sdc2, Plekhg2, Slc4a10, Vmac, Atosb, Wls, Stmp1, Arid3a, Fndc3b, Rnf24, Hcfc2, Lrrc75b, Fgf5, Adgrf5, Evi5l, Vsig10l, Gpr17, Etfdh, Cited2, Egfr, Borcs5, Tfpi,
Zc4h2, Cdk19, Trafd1, Mpdz, Lhx1, Dennd6a, Kidins220, Pgrmc1, Lrrc8d, Anp32a, Ajuba, Kpna4, Vps9d1, Vnn1, Ccdc9b, Lxn, Catsper2, Mip, Rida, KIAA0408, Ebpl, Glrb, S100a13, Gabarap, Dse,
Psd, Rtl3, Mllt3, Lamp2, Rbm5, Smarca1, Trp53inp1, Cables1, Pdlim5, Zhx1, Mmp28, Fas, Inppl1, Npr2, Bahcc1, Fgf22, Tmem44, Slc51a, Tmem86a, Smad9, Nol3, Large1, C1s1, Vezf1, Vps53,
Lrrc51, Col8a2, Atp1b1, Arl6ip1, Ccr6, Ccdc180, Masp1, Cdkl5, Wdr17, Nr1h3, Pappa, Pag1, Acadvl, Zfp512b, Rps27a, Palmd, Pcdh18, Cd302, Pcdhb15, Il6, Klf10, ZNF791, Rnf39, Sorbs2, Akap13, Tbc1d2,
Laptm4a, Ablim1, Myadm, Aagab, St3gal2, Maf, Dclk1, Ring1, Cpeb3, Spon2, Zfp784, Adcy9, Cep350, Tprg1l, Phyh, Ahnak2, Krt80, Dnai2, Elfn1, Il10rb, Prr13, Duox2, Anxa10, Slc22a14, Klf6,
Fhod3, Shroom4, Sri, Parp10, Speg, Itga2b, Chrna5, Cyp39a1, Wnt4, Yipf4, Trpv6, Slc41a3, Scube3, Adgrg2, Chrna1, Lpar2, Asb15, Acadsb, Efemp1, Xaf1, Tlr2, Sox21, Adtrp, Nfkbiz, Aebp2,
Zc2hc1a, Slc49a4, Klhl26, Hadha, Adam12, Ebf4, Fam20a, Mpp1, Nfix, Dlc1, Scn2a, Tsc22d2, Sh3rf2, Col5a2, Arhgef10, Gprc5c, Gsn, Slc25a12, IFI27L2, Irx5, Mycbp2, LTO1, Acp2, Chrna3, Ldhal6b,
Axin2, Snx15, Atxn1, Gja1, Ercc5, Hecw2, Lnpep, Myo10, Atp6ap1, Arhgef19, Sfxn3, Acta2, Rmdn2, Rnf215, Syf2, Dlgap4, Sema4f, Crebrf, Stxbp6, Armc9, Sidt2, Cdkn1b, Mdfic, Ncald, Lrrcc1,
Cplane1, Fam234a, Pacsin3, Tmem50a, Tcf7l1, Vegfc, Gdnf, Atp2b4, Crim1, Lgals9, Cstpp1, Rab32, Csf1, Tmem106b, Zfp276, Kank2, Lypd6, Cyp4v3, Por, Mtcl3, Klc1, Rp2, Ago4, Dapp1, Map2,
Ccdc39, Pla2r1, Nr2f2, Tnk2, Fbln5, Hspb6, Rsrp1, Tns3, Cdc42ep1, Antxr1, Avpr2, Tgfb1i1, Serpine1, Kctd9, Zfp322a, Utrn, Nfatc1, Far1, Cacna1g, Dnali1, Bag3, Epb41l1, Sstr3, Myo1c, Daam2,
Ocel1, Oxsr1, Prss51, Gpr137b, Msi2, Gucy2f, Epb41l4a, Cfap100, Ankrd1, Tuft1, Meis1, Cul4b, Fgd3, Snai2, Epha4, Cd109, Ptch1, Ap2m1, Dnajc12, Omd, Perp, Ssbp2, Als2cl, Runx2, Plcd1,
Shank2, Dusp1, Slc9d1, Pafah2, Hsd17b11, Akap3, Ncam1, Sobp, Rftn2, Ubd, Arfgef2, Kctd20, Tcf7l2, Trim3, Diaph2, Zbtb5, Ccpg1, Cthrc1, Ip6k1, Myh11, Pgap3, Lhx9, Trp53inp2, Sec62, Crip2,
Ddr1, Dok4, Itga11, Ctsf, Fhdc1, Brip1, Ankrd55, Slc39a13, Hectd4, Tln1, Hspg2, Nlrx1, Serpini1, Snx8, Kifc3, Ccn1, Sptan1, Ppp2r2b, Adcy6, Zfp821, Hpx, Patj, Decr2, Tent5c, Zkscan14,
Arhgap36, Cyp26b1, Sbsn, Tle3, Cobll1, Map4, Tcaf1, Crbn, Uba2, Tent5b, Wwc2, Cdc42bpa, Hcfc1r1, Ttyh2, Slc40a1, Anxa1, Phldb2, Prkab2, Tnfaip3, Fbxo30, Ttc28, Cracr2b, Gnai1, Kcnj16, Pkd1, Prkd1,
Osgin2, Dapk3, Bicd2, Cfap69, Prdx2, Ltbp1, Idua, Negr1, Apbb2, Arhgef17, Cpox, Tcp11l2, Tango2, Nrg1, Atl1, Adamtsl4, Adam32, Ube2u, Chrm3, Man2b2, Mospd1, Nipal1, Col6a1, Ist1, Gab1,
Parp12, Lrrd1, Zfyve1, Sun2, Synpo2, Ripk4, Foxd1, Ephx1, Tob1, Dbn1, Selenop, Tspo, Numbl, Creld1, Rab11a, Syn3, Ltbp4, Vipas39, Sprtn, Map3k9, Gdpd2, Ciao3, Sack1h, Zup1, Pxmp4,
Ap2a2, Ube3b, Npas2, FTL

Down-regulated or lower (886):
Aarsd1, Abcb1b, Abhd17c, Abtb3, Acan, Acap1, Ace, Ackr3, Acly, Acmsd, Acsbg1, Acsl6, Acy3, Adamts14, Adamts4, Adgra2, Adgre5, Adipor2, Adissp, Adss2, Afap1l1, Afg3l2, Agfg2, Agpat5, Ahcy,
Ak2, Ak5, Alad, Aldh1a3, Allc, Amigo2, Angptl2, Ank, Ank1, Ankrd28, Ankrd66, Ankrd9, Anks1b, Anp32e, Antxr2, Anxa13, Anxa9, Ap1s3, Apbb1ip, Apcdd1, Hap1, Apobec1, Aqp1, Aqp5, Aqp8,
Arap3, Areg, Arhgap18, Arhgap19, Arhgap22, Arhgap45, Arhgap6, Arhgef7, Arid3b, Arl4a, Arl4c, Arpc1b, Arrdc3, Asap2, Asb11, Atf6, Atf6b, Atp10a, Atp2c2, Atp8a1, AW554918, Azgp1, B4galt3, B4galt7, Bace1,
Bace2, Bag4, Bard1, Bbln, Bbs12, Bckdhb, Bcl2, Bcl2l1, Bcl2l14, Bcl6b, Bdkrb2, Bend6, Bend7, Bfsp1, Bicdl1, Bin1, Bmp2, Bmp7, Bola1, Bora, Bpifb3, Bpifb4, Btc, Bzw2, C1ql1,
C1ql2, C1ql3, C3ar1, Ca12, Ca8, Cables2, Cacna1i, Cacnb2, Cacng8, Cadm1, Camk2b, Camk2n2, Cpb1, Card6, Casp3, Cbln1, Cbs, Ccbe1, Ccdc14, Ccdc69, Ccdc85c, Ccdc88c, Ccnd1, Ccr1, Ccr7,
Cd14, Cd276, Cd300lb, Cd53, Cd82, Cda, Cdc25b, Cdh15, Cdh26, Cdh6, Cdk20, Cdk9, Cebpa, Celf4, Cenpv, Cep164, Cep85, Cfap298, Cfap57, Cfap92, Cflar, Chac2, Chd5, Chlsn, Chrnb1,
Chrnd, Chst1, Chst2, Ckb, Cldn18, Cldn2, Cldn3, Cldn6, Clip4, Cmss1, Cmtm6, Cnksr2, Cnksr3, Coasy, Col15a1, Col24a1, Col6a3, Col6a5, Cops3, Coq2, Cpne9, Crabp1, Cracdl, Creb5, Csf2,
Csf3, Csgalnact1, Cst6, Cstf2, Cth, Ctsc, Ctsl, Cxadr, Cxcr2, Cxxc5, Cyb561, Cystm1, Cyth4, Dab2, Dagla, Daglb, Dcdc2a, Ddhd1, Ddit4, Ddx11, Ddx41, Def6, Dennd11, Dennd3, Dglucy,
Dhcr24, Dhh, Dhrs7c, Dhx34, Dkk2, Dlg5, Dlgap1, Dll4, Dmpk, Dmwd, Dnaaf3, Dnaaf5, Dnajb5, Dnajc22, Dner, Dock4, Dock8, Dock9, Dpf1, Dpys, Dtd2, Dtnb, Dusp2, Dusp4, Dusp5,
Dusp6, Dusp9, Dyrk3, E2f1, E2f2, E2f4, E2f8, Ednra, Eef1e1, Efhd2, Egflam, Egln3, Egr1, Egr3, Ehd4, Elfn2, Eml1, Emp1, Enkd1, Enox1, Enthd1, Entrep1, Entrep2, Eomes, Epas1,
Epcam, Epn2, Eps8, Epsti1, Ermp1, Ern1, Erp27, Errfi1, Esm1, Etv1, Etv4, Etv5, Eva1c, Evi2a, Evi2b, Exoc6, Eya2, Ezr, F2r, F2rl1, Fads1, Fads2, Fah, Fam131b, Fam185a,
Fam20c, Fam43a, Fam78b, Fancf, Fasn, Fastkd1, Fat3, Fbf1, Fbln1, Fbxl14, Fdft1, Fer1l6, Fetub, Fgd6, Fgf1, Fgf15, Fgf2, Fkbp4, Fkbp5, Flt1, Flt3, Flt4, Fmnl1, Fmnl2, Fmnl3,
Fndc4, Fosl1, Foxr2, Frmd4a, Fry, Fstl4, Fut4, Fut8, Fxyd5, Fzd4, Gad2, Galk1, Galnt1, Galnt12, Galnt3, Gas1, Gas2, Gas2l1, Gcat, Gchfr, Rgs16, Gdpd5, Gemin8, Gfod1, Gfpt2,
Gfra4, Ggct, Glod5, Golm1, Golm2, Gpr149, Gpr3, Gpr85, Gprc5a, Gpsm2, Gpsm3, Grem1, Grhl2, Gsdme, Gsg1, Hao1, Has3, Havcr2, Hbegf, Hc, Hhip, Hilpda, Hk2, Hmga1, Hmga2,
Hnrnpa3, Homer1, Hpdl, Hs6st2, Hsd17b10, Hsd17b12, Hspa12b, Hus1, Ido1, Ido2, Ier5l, Ift54, Igfbp4, Igfbp5, Igsf5, Il10, Il11, Il12rb1, Il33, Il4ra, Ino80c, Inpp4b, Insig1, Insm1, Iqgap2,
Irf8, Ism1, Isyna1, Itga1, Itga2, Itga4, Itga6, Itgb2, Itgb4, Itgb7, Itln1, Itprid1, Ivns1abp, Jade2, Jmjd7, Jun, Kbtbd11, Kcne3, Kcnf1, Kcng3, Kcnh1, Kcnh2, Kcnk2, Kcnk5, Kcnn4,
Kctd13, Kctd4, Khdrbs2, Kif5c, Klhl1, Klhl25, Klhl3, Klhl34, Klrg1, Kpna7, Krt18, Krt23, Krt27, Krt39, Krt8, Lad1, Lama3, Lamb1, Lasp1, Lbh, Lck, Lect2, Lgr6, Lif, Lifr, Limd2,
Lipg, Lipt2, Lonrf3, Lratd1, Lrp8, Lrrc2, Lsp1, Lsr, Lvrn, Ly6e, Lyar, M1ap, Macroh2a1, Map2k6, Map3k2, Map3k6, Gck, Mapk10, Mast4, Mblac2, Mboat1, Lpcat4, Mboat2, Mboat7, Mctp1, Mctp2,
Mdga1, Medag, Megf10, Metrn, Mettl26, Mex3b, Mfsd2a, Mgat4a, Mgat5, Mif, Miga1, Milr1, Mipol1, Mlh1, Mlkl, Mmp10, Mmp13, Morc4, Mrc1, Mrpl38, Mrpl52, Mrps6, Msh3, Msh6, Msmo1,
Msx1, Mt3, Mtbp, Mtcl1, Mtdh, Mthfs, Mtln, Mtmr10, Muc1, Muc20, Muc5ac, Muc5b, Myef2, Myh10, Myl12b, Myof, N4bp3, Naa11, Nbeal2, Ncapg, Nefl, Nek6, Nes, Nfyb, Ngef,
Niban1, Nkain1, Nmnat2, Nmt2, Notch1, Nphp4, Nptx1, Nptxr, Npy4r, Nr2f1, Nr4a1, Nrarp, Nrcam, Nrg2, Nrn1, Nrxn3, Nsd2, Nup107, Nup160, Nup210, Nup37, Oaf, Odaph, Odc1, Olfm1,
Oma1, Osgin1, Otop1, Otud4, P2ry2, Pabpc1, Pacrg, Pacs1, Padi1, Padi2, Padi3, Padi4, Pals2, Papln, Papss1, Parvb, Pced1b, Pcolce2, Pcsk6, Pcsk9, Pde6b, Pde9a, Pdia6, Pdk1, Pdlim2,
Pdxk, Pdxp, Peak1, Pear1, Pfdn1, Pfdn4, Pfkfb3, Pgap1, Phc2, Phex, Phf19, Phgdh, Phlda1, Phlda2, Phlpp1, Pi4k2b, Piga, Pigq, Pilra, Pim3, Pitpnc1, Pitx1, Piwil4, Plac1, Plau,
Plch1, Plek2, Plekha7, Plk3, Pllp, Plpp2, Pls3, Plxna4, Pmvk, Poc1b, Pola2, Pold1, Pold2, Pole2, Polr3g, Ppargc1b, Ppif, Ppm1l, Ppp1r1b, Prdm8, Prelid2, Prex1, Prkar2b, Prkcb, Prkg2,
Prodh, Prokr1, Prokr2, Pros1, Proser2, Prps1, Prr5, Prss16, Prss22, Prss56, Prxl2a, Ptchd1, Pter, Ptges, Pgf, Ptgir, Ptpn22, Ptpn5, Ptpn6, Ptpn9, Pycr2, Qdpr, Qrfp, R3hdml, Rab15,
Rab20, Rab27b, Rab31, Rabepk, Rabggta, Rad18, Rad51b, Rai14, Ralgps2, Rap1gap, Rap1gap2, Rap2a, Rapgef4, Rasa1, Rasa2, Rasef, Rasl11b, Rbbp8nl, Rbm38, Rbm47, Rbpj, Rbpms2, Reep4, Reps1, Rfx8,
Rgl1, Rgmb, Rgs14, Rgs17, Rgs2, Rgs20, Rgs3, Rgs8, Cck, Ripply1, Rita1, Rmi2, RNF113A, Rnf126, Rnf182, Rnf183, Rnf220, Rp1l1, Rpl8, Rps6ka4, Rragb, Rrp1b, Rtkn2, Rtn2, Runx1,
Ruvbl2, Sack1g, Samd5, Saxo6, Sbf1, Sc5d, Scin, Scn5a, Scn8a, Scrib, Sdcbp2, Sdf2l1, Sec11c, Sel1l3, Sele, Sema4b, Sema6b, Sema6d, Sema7a, Septin6, Septin9, Serpinb2, Serpind1, Sft2d1, Sp5,
Sfxn5, Sgms2, Spp1, Sgsm1, Sgsm3, Sh2b3, Sh2d5, Sh3bgrl2, Sh3bp2, Sh3kbp1, Sh3pxd2b, Shank3, Shc4, Shmt1, Shmt2, Sigirr, Siglec15, Sipa1l2, Sipa1l3, Slc14a1, Slc16a1, Slc16a3, Slc17a6, Slc17a8, Slc19a2,
Slc1a5, Slc20a2, Slc22a23, Slc25a13, Slc25a33, Slc25a48, Slc29a1, Slc2a1, Slc30a4, Slc35d1, Slc35g1, Slc38a1, Slc39a14, Slc45a3, Slc45a4, Slc4a8, Slc68a1, Lat2, Slc9a2, Slco2a1, Slco3a1, Slco4a1, Smarca2, Smg9, Smim36,
Sms, Smtn, Snap25, Sntb1, Snx25, Soat1, Socs1, Socs3, Socs5, Socs6, Sox13, Sox7, Sox9, Spaca9, Spata13, Spata24, Spef1, Spint2, Spns2, Spout1, Spred1, Spred2, Spred3, Spry2, Spry4,
Spsb4, Srd5a1, Ssbp4, St3gal1, St8sia6, Stard10, Stc1, Steap3, Sting1, Stk39, Stn1, Stom, Styk1, Sulf2, Suv39h1, Suv39h2, Syce2, Synj2, Syt12, Syt16, Taf4b, Tafa2, Tbc1d1, Tcf7, Tcim,
Tcof1, Tdrd9, Tenm4, Tex11, Tgds, Tgfa, Tgfbr1, Tgfbr3, Tgfbrap1, Thbs2, Thoc5, Thsd4, Tiam1, Tigit, Timcc, Tinf2, Tkt, Tm7sf2, Tmcc3, Tmem158, Tmem163, Tmem171, Tmem179, Tmem18, Tmem200a,
Tmem229b, Tmem271rt, Tmem51, Tmem74, Tnfrsf21, Tnfsf9, Tnni3k, Tnnt2, Tnr, Tns4, Tom1l2, Tor4a, Tprg1, Trh, Trib1, Trib2, Trim54, Trim66, Triobp, Trip13, Trpa1, Trpc7, Trpm2, Tsfm, Tshz1, Tslp,
Tspan1, Tspan15, Tuba1c, Tubb3, Tubb6, Tubg1, Ubald2, Ubash3b, Ube2q2, Ube2t, Ubl3, Unc13a, Unc13c, Ung, Upp1, Usp10, Vangl2, Vgll2, Wdr36, Wdr5, Wfdc2, Wipf1, Wnt5a, Wnt7b, Xtbd1,
Zbed3, Zdhhc21, Zfand4, Zfp277, Zfp36l2, Zfp503, Zfp608, ZNF7
